# sulfaphenazole

Organism: Homo sapiens
Source: DSigDB
Evidence: expression signature from Connectivity Map microarrays

Up in HL60 cells (1):
CDKN2A-AS1

Down in MCF7 cells (11):
- ATP1B1 (ATPase Na+/K+ transporting subunit beta 1)
- DICER1 (dicer 1, ribonuclease III)
- EIF5A (eukaryotic translation initiation factor 5A)
- HIPK1 (homeodomain interacting protein kinase 1)
- IGF1R (insulin like growth factor 1 receptor)
- IQGAP1 (IQ motif containing GTPase activating protein 1)
- LINC00273 (long independently transcribed non-coding RNA 273)
- NRIP1 (nuclear receptor interacting protein 1)
- SLC16A7 (solute carrier family 16 member 7)
- SPEN (spen family transcriptional repressor)
- WASL (WASP like actin nucleation promoting factor)

Up in PC3 cells (2):
- LLGL1 (LLGL scribble cell polarity complex component 1)
- TSPAN8 (tetraspanin 8)
